# LJP005 MCF7 24H-pelitinib-3.33

Organism: Homo sapiens
Source: Enrichr library LINCS L1000 Chem Pert
Set type: genes differentially expressed after treatment with a drug or compound
Resource: https://clue.io/

Up-regulated or higher (21):
PTER, HOXC6, ANPEP, SCNN1A, EPCAM, RGCC, STXBP1, PLAAT3, CHN1, ALDOC, FOLR1, EGR1, DEFB1, MAN2B1, CLGN, MVP, HMOX1, SORL1, ADM, CDH1, LOC100505650

Down-regulated or lower (40):
- ACAT2 (acetyl-CoA acetyltransferase 2)
- ALCAM (activated leukocyte cell adhesion molecule)
- ANXA1 (annexin A1)
- ARG1 (arginase 1)
- ARHGDIB (Rho GDP dissociation inhibitor beta)
- C7 (complement C7)
- CCND2 (cyclin D2)
- CCNE2 (cyclin E2)
- CD74 (CD74 molecule)
- DKK3 (dickkopf Wnt signaling pathway inhibitor 3)
- DMD (dystrophin)
- DYNLT3 (dynein light chain Tctex-type 3)
- ENC1 (ectodermal-neural cortex 1)
- FHL1 (four and a half LIM domains 1)
- HACD3 (3-hydroxyacyl-CoA dehydratase 3)
- HLA-DRA (major histocompatibility complex, class II, DR alpha)
- HMGA2 (high mobility group AT-hook 2)
- IFI16 (interferon gamma inducible protein 16)
- IGFBP5 (insulin like growth factor binding protein 5)
- IGKC (immunoglobulin kappa constant)
- IGL (immunoglobulin lambda locus)
- IL33 (interleukin 33)
- LAMB1 (laminin subunit beta 1)
- LOXL1 (lysyl oxidase like 1)
- LYZ (lysozyme)
- MTHFD1 (methylenetetrahydrofolate dehydrogenase, cyclohydrolase and formyltetrahydrofolate synthetase 1)
- NR2F2 (nuclear receptor subfamily 2 group F member 2)
- PCNA (proliferating cell nuclear antigen)
- PDLIM3 (PDZ and LIM domain 3)
- PLA2G2A (phospholipase A2 group IIA)
- PLN (phospholamban)
- PTPRO (protein tyrosine phosphatase receptor type O)
- RRM2 (ribonucleotide reductase regulatory subunit M2)
- RUBCNL (rubicon like autophagy enhancer)
- S100A8 (S100 calcium binding protein A8)
- SLC12A2 (solute carrier family 12 member 2)
- SNAP25 (synaptosome associated protein 25)
- SRGN (serglycin)
- TIAM1 (TIAM Rac1 associated GEF 1)
- WNT5A (Wnt family member 5A)
